# LPAR6 knockdown 96h MCF7

Organism: Homo sapiens
Source: Enrichr library L1000 Kinase and GPCR Perturbations
Set type: genes differentially expressed after knockdown, knockout, mutation or overexpression of the named gene
Resource: https://clue.io/

Up-regulated or higher (300):
MTSS1, LOC257152, HEPH, NUCB2, CHPF, SUPT7L, CD300A, DCUN1D2, PDPR, SLC36A1, FAM193A, BCO1, UBE4B, KLF12, BTNL3, VPS53, NDUFS2, TMEM222, PUM2, CREM, CBFA2T3, CCDC90B, CLN8, CELF1, TNRC6B,
KCNH6, WASHC4, RNF113A, IRGC, C1orf159, NECAB2, FOXB1, RPL35A, SNX1, CSTB, CACNG2, MYEF2, RPL23AP7, NEURL1, NME7, SMIM8, SEC14L1, KBTBD2, KCNJ6, CYP17A1, CFAP43, KIAA1654, NACA2, CSF3, IL6,
KLF3-AS1, PPP4R4, ZBTB7A, ZCCHC24, PARP8, MIP, CERS2, GMEB1, MCTP1, ARK2N, PILRA, CCDC40, SNAPC3, MAD1L1, BET1L, SNTG2, PDAP1, SSH1, EN1, KLHDC10, ARHGEF9, TMEM127, COPE, DHODH, AMELX,
TMEM238L, IFFO1, SNHG32, SCML1, FLJ20712, AGPAT4, OPRD1, RERE, CDK7, DMXL2, PSMD9, SPRY4, RABL3, NACA4P, MRPS15, KLHL21, MRPS11, KCNA4, REPS1, H2BC11, GAK, ERH, TELO2, PFDN6, FKBP10,
FSCN2, CFAP46, H2AP, BLK, E2F3, HOXD12, DUSP21, SOD1, RAD17, H2BC17, APOBEC1, FLJ11292, EXOC5, ST8SIA1, NOTCH1, FAM66D, DNAJC28, AREL1, ZNF76, TRIM33, ALX4, ABCC9, MED6, MIA2, TRABD,
LOC400084, ST8SIA3, GID8, SLC24A1, TP53AIP1, FKBPL, ZNF274, HOXB8, AFF3, SMC5, ARFGAP1, ADRB2, NECAB3, DDIT3, CNNM2, KRT5, ZNF286A, SLC4A1AP, SNCA, COA1, PIP4K2B, CDKL1, PHF21A, AVPR1A, ZNF33B,
PPARA, CTAGE1, DCTN3, TNFSF12, MRPL20, SDR39U1, PRKCQ, SERPINB4, TAS2R10, WDR7, WASF3, PRDM10, GYG1, HS3ST3B1, FRMPD1, LMX1B, DBP, GRTP1, TRPC6, DNAJC7, LYRM9, DUSP4, WNT16, KRT19P2, EWSR1,
MED18, KRTAP9-9, SLC49A3, ARFIP1, CACNA1B, SPTBN2, CCDC93, PCDHGA9, MBTD1, SEPTIN9, BCAP29, MECP2, TAS2R9, GRIP1, HPS6, MYCNOS, ARHGAP12, CCR6, TTC12, GALK2, JADE2, GDI2, SCCPDH, CSNK2A1, CCL18,
TNFAIP1, NPAS3, AP2A2, KCNE1, NARS2, PPP4C, SPAM1, MLLT10, RFXAP, PICALM, CYP19A1, XIAP, POU6F2, GPR39, RPL7, NOP14-AS1, RBBP9, SIL1, AKAP10, VAX2, SPHK2, JPH3, C11ORF48, GPER1, SNAPC5,
CLN6, INSL5, SUZ12P1, IKZF5, WNK1, SLC1A4, ABL2, OGFOD2, XYLB, HLA-DOA, RAB35, EXOSC1, CEP43, TDRD3, DHRS7B, CADPS, HSPA13, CCDC85B, KCNG2, APOE, MED15, GAPDHS, UCP1, DCAF13, HOXA10,
DEFB1, ZNF37BP, SRSF11, KRT6B, HDLBP, ADORA3, MRPL16, RPL39, LCMT2, TFB1M, CYTH1, PDHB, LOC730227, CDC14B, UNC119, KIN, CCT8L2, FAM120A, RB1CC1, SLC23A2, LY6G6E, SH3PXD2A, GFOD1, FAM106A, SH3BP2,
ABHD18, TSPAN31, SMIM14, UBR4, LZTS1, BAHCC1, BBIP1, ITGB1BP1, HRC, SLC6A6, ADCY7, HOXA6, KCNV1, NEUROG2, FGF8, ANAPC2, SEPTIN4, MLST8, DDB1, POM121, AAGAB, PGGT1B, STOML1, COL19A1, TIAL1

Down-regulated or lower (300):
ABCA6, ACOT11, ADA, ADAM22, ADAM29, ADAM30, ADCY3, ADD2, ADGRB2, AGAP2, AGFG2, AGK, AIRE, ALOX12P2, ALS2CL, ARAF, ARHGEF5, ARID3B, ATF6B, ATP6AP2, BACE2, BFSP2, BRD7P3, BRS3, C1orf115,
C3orf36, CA5A, CAMK2A, CARM1, CBL, CCKAR, CD6, CDC25A, CDC6, CDCA3, CDX4, CENPO, CHAF1A, CHRDL1, CHRND, CNGB1, CNMD, CNOT1, CNTNAP1, COL2A1, COL9A1, CPS1-IT1, CPSF6, CRACDL, CTAGE9,
CYP1A2, CYP2D6, CYP2U1, DARS2, DCTN4, DCUN1D4, DGCR8, DGKI, DHFR, DHRS7, DHX30, DLGAP1, DMPK, DNTT, DOC2A, DOCK10, DOHH, DSCC1, DTX3, DUSP3, DUX1, ECD, ECHDC3, EEF1G, EFNA2,
ELAVL1, ELL2, EPHA1, EPM2AIP1, EPO, ERCC6L, ERCC8, FAAP100, FAM153A, FANCA, FBXO22, FEV, FOXE3, FOXH1, FOXN1, FSTL4, FZR1, GABARAPL3, GLP2R, GMFG, GNAT1, GNG13, GPATCH4, GPR21, GSTM4,
H2BC13, HDAC3, HLA-DRB6, HMGA2, HOXC11, HOXD10, HPGDS, HSD3B1, HYAL2, ICAM5, ICOSLG, IFT22, IL11RA, IL21, INTS7, IPPK, ITGA7, ITGAE, KANSL3, KAT6A, KCNA6, KIF11, KIF15, KIF4A, KIR3DX1,
KLF15, KLF17P1, KNOP1, KRTAP5-8, L2HGDH, LARGE1, LIN7A, LIN7B, LMAN2, LOC100129648, LPAR1, LRCH1, LRRC3, LRTM1, LTA, LTBP3, LUC7L2, MAP7D3, MASP1, MBD3, MBOAT7, MCM3AP, MCMBP, MEAK7, MEX3D,
MGC2889, MIR600HG, MTMR2, MUC3A, MVB12B, MYBBP1A, MYCBP, MYH3, NACAD, NAG18, NCAN, NCAPH2, NEDD9, NEK2, NEUROG3, NFE2L2, NHLH1, NOL4, NOL9, NPDC1, NR2C1, NUDT7, OPRM1, PACSIN3, PAK3,
PCDHA3, PCDHGB5, PCID2, PCM1, PCYT1B, PDHX, PFAS, PHLDA1, PI4KB, PIP5K1C, PLAAT2, PLAU, PLD1, PLEKHG6, PLEKHM2, POLA2, POLD1, POLR2D, POMT1, PON3, PPARD, PPEF2, PPP1R12A, PPP2R1B, PPP2R3C,
PPP2R5E, PRKCA, PROP1, PRPS1L1, PRRG4, PRSS12, PRSS3, PSMC3IP, PSPN, PSRC1, PTGES2, PTPN22, PTPRN, PVT1, RAD51, RAD54B, RAG1, RBMY2FP, RBX1, RCE1, RFC5, RFPL2, RHBDL1, RNF43, ROBO4,
ROS1, RPH3A, RPL30, RPRD1A, RPS12, RPS13, SAA3P, SARDH, SDHD, SEPTIN11, SERPING1, SGCA, SH3GL1, SIGLEC8, SIK3, SIX5, SLC19A4P, SLC2A9, SLC52A1, SLC52A2, SLC5A2, SLC6A2, SMARCC1, SMUG1, SNTB2,
SPATA6L, SPG7, SRI, SSTR4, ST18, STAMBPL1, STK16, STMN4, SVIL, SYN1, TAGLN3, TBC1D13, TBC1D31, TBX2, TCTN3, TFR2, THRA, TIMELESS, TLX3, TMEM109, TMEM121, TNFAIP3, TNFSF14, TOR1AIP1, TRAIP,
TRAM2, TRIM10, TRIM24, TRPM6, TSHR, TSLIG3A, TYMS, TYW2, UTP6, VAMP7, VAPB, VENTXP1, WDR4, WTAP, WWC3, YBX1, YBX2, YWHAH-AS1, YY2, ZFC3H1, ZNF16, ZNF3, ZNF480, ZNF510, ZYX
